wortmannin-4467
Homo sapiens, Harmonizome dataset CMAP Signatures of Differentially Expressed Genes for Small Molecules

Set type: small molecule perturbation
Association: gene-small molecule associations by differential expression of gene following small molecule perturbation
Measurement: gene expression by microarray

Increased expression (99):
- ACSBG2 (acyl-CoA synthetase bubblegum family member 2)
- ACTN2 (actinin alpha 2)
- ADTRP (androgen dependent TFPI regulating protein)
- AIF1 (allograft inflammatory factor 1)
- ARHGAP28 (Rho GTPase activating protein 28)
- ARHGEF15 (Rho guanine nucleotide exchange factor 15)
- ARHGEF17 (Rho guanine nucleotide exchange factor 17)
- ATP10B (ATPase phospholipid transporting 10B (putative))
- BCL3 (BCL3 transcription coactivator)
- BLZF1 (basic leucine zipper nuclear factor 1)
- CA5B (carbonic anhydrase 5B)
- CACFD1 (calcium channel flower domain containing 1)
- CACNG4 (calcium voltage-gated channel auxiliary subunit gamma 4)
- CCDC7 (coiled-coil domain containing 7)
- CD248 (CD248 molecule)
- CDKN2B (cyclin dependent kinase inhibitor 2B)
- CDON (cell adhesion associated, oncogene regulated)
- CEP135 (centrosomal protein 135)
- CEP41 (centrosomal protein 41)
- CHRDL1 (chordin like 1)
- CLDN18 (claudin 18)
- COL4A6 (collagen type IV alpha 6 chain)
- CPB1 (carboxypeptidase B1)
- CRISP2 (cysteine rich secretory protein 2)
- CTSS (cathepsin S)
- CYP17A1 (cytochrome P450 family 17 subfamily A member 1)
- CYTH3 (cytohesin 3)
- DCTN1 (dynactin subunit 1)
- DDR1-DT (DDR1 divergent transcript)
- DGKG (diacylglycerol kinase gamma)
- DGKQ (diacylglycerol kinase theta)
- DIO2 (iodothyronine deiodinase 2)
- DST (dystonin)
- ERAP2 (endoplasmic reticulum aminopeptidase 2)
- ETS1 (ETS proto-oncogene 1, transcription factor)
- FAS (Fas cell surface death receptor)
- FLT1 (fms related receptor tyrosine kinase 1)
- FNDC11 (fibronectin type III domain containing 11)
- FOXO4 (forkhead box O4)
- GMPR (guanosine monophosphate reductase)
- GNPTAB (N-acetylglucosamine-1-phosphate transferase subunits alpha and beta)
- GRK5 (G protein-coupled receptor kinase 5)
- HECW1 (HECT, C2 and WW domain containing E3 ubiquitin protein ligase 1)
- HHAT (hedgehog acyltransferase)
- HOMER3 (homer scaffold protein 3)
- HOXC11 (homeobox C11)
- HTR4 (5-hydroxytryptamine receptor 4)
- IGLL1 (immunoglobulin lambda like polypeptide 1)
- IL33 (interleukin 33)
- ITGA2 (integrin subunit alpha 2)
- KCNAB1 (potassium voltage-gated channel subfamily A regulatory beta subunit 1)
- KCNIP1 (potassium voltage-gated channel interacting protein 1)
- KCNJ5 (potassium inwardly rectifying channel subfamily J member 5)
- KDR (kinase insert domain receptor)
- KIR2DL5A (killer cell immunoglobulin like receptor, two Ig domains and long cytoplasmic tail 5A)
- KLHL24 (kelch like family member 24)
- KMT2A (lysine methyltransferase 2A)
- LAMA2 (laminin subunit alpha 2)
- MAP3K13 (mitogen-activated protein kinase kinase kinase 13)
- MED16 (mediator complex subunit 16)
- MED25 (mediator complex subunit 25)
- MLLT3 (MLLT3 super elongation complex subunit)
- MSL3 (MSL complex subunit 3)
- MST1 (macrophage stimulating 1)
- NDOR1 (NADPH dependent diflavin oxidoreductase 1)
- NECTIN1 (nectin cell adhesion molecule 1)
- NXPH3 (neurexophilin 3)
- PLK3 (polo like kinase 3)
- PRAF2 (PRA1 domain family member 2)
- PRAMEF10 (PRAME family member 10)
- PSG9 (pregnancy specific beta-1-glycoprotein 9)
- PTN (pleiotrophin)
- PTPN21 (protein tyrosine phosphatase non-receptor type 21)
- PTPRN2 (protein tyrosine phosphatase receptor type N2)
- RAB3GAP2 (RAB3 GTPase activating non-catalytic protein subunit 2)
- RALGPS2 (Ral GEF with PH domain and SH3 binding motif 2)
- RELB (RELB proto-oncogene, NF-kB subunit)
- RGCC (regulator of cell cycle)
- RNF208 (ring finger protein 208)
- RUNX1 (RUNX family transcription factor 1)
- SELENOP (selenoprotein P)
- SERPINF2 (serpin family F member 2)
- SFI1 (SFI1 centrin binding protein)
- SLC44A4 (solute carrier family 44 member 4)
- SLC7A9 (solute carrier family 7 member 9)
- SPOCK2 (SPARC (osteonectin), cwcv and kazal like domains proteoglycan 2)
- STON1 (stonin 1)
- TAF6L (TATA-box binding protein associated factor 6 like)
- TAOK1 (TAO kinase 1)
- TBL1Y (transducin beta like 1 Y-linked)
- TRA (T cell receptor alpha locus)
- TSBP1 (testis expressed basic protein 1)
- U2AF2 (U2 small nuclear RNA auxiliary factor 2)
- ULK1 (unc-51 like autophagy activating kinase 1)
- VAMP5 (vesicle associated membrane protein 5)
- VEZT (vezatin, adherens junctions transmembrane protein)
- WAS (WASP actin nucleation promoting factor)
- ZFP64 (ZFP64 zinc finger protein)
- ZNF343 (zinc finger protein 343)

Decreased expression (98):
- ACSL5 (acyl-CoA synthetase long chain family member 5)
- ALG12 (ALG12 alpha-1,6-mannosyltransferase)
- ANKH (ANKH inorganic pyrophosphate transport regulator)
- B3GNT3 (UDP-GlcNAc:betaGal beta-1,3-N-acetylglucosaminyltransferase 3)
- BATF3 (basic leucine zipper ATF-like transcription factor 3)
- BCL11B (BCL11 transcription factor B)
- BMP4 (bone morphogenetic protein 4)
- CCNE1 (cyclin E1)
- CCNO (cyclin O)
- CDH7 (cadherin 7)
- CDKL3 (cyclin dependent kinase like 3)
- CIDEC (cell death inducing DFFA like effector c)
- CINP (cyclin dependent kinase 2 interacting protein)
- CLSPN (claspin)
- CNTN1 (contactin 1)
- CNTNAP3B (contactin associated protein family member 3B)
- DDIT4 (DNA damage inducible transcript 4)
- DDN (dendrin)
- DDX6 (DEAD-box helicase 6)
- DRC8 (dynein regulatory complex subunit 8)
- EAF2 (ELL associated factor 2)
- EHD3 (EH domain containing 3)
- ENO3 (enolase 3)
- EPN3 (epsin 3)
- FBXO22 (F-box protein 22)
- FBXW4P1 (F-box and WD repeat domain containing 4 pseudogene 1)
- FKRP (fukutin related protein)
- GLB1L2 (galactosidase beta 1 like 2)
- GPRIN2 (G protein regulated inducer of neurite outgrowth 2)
- GTF2A1 (general transcription factor IIA subunit 1)
- H1-4 (H1.4 linker histone, cluster member)
- H2BC14 (H2B clustered histone 14)
- H4C3 (H4 clustered histone 3)
- HOXA6 (homeobox A6)
- HOXA7 (homeobox A7)
- HOXB2 (homeobox B2)
- HOXC13 (homeobox C13)
- HYMAI (hydatidiform mole associated and imprinted)
- IL12RB1 (interleukin 12 receptor subunit beta 1)
- INPP5J (inositol polyphosphate-5-phosphatase J)
- IRF2BP1 (interferon regulatory factor 2 binding protein 1)
- KLK7 (kallikrein related peptidase 7)
- KLRG1 (killer cell lectin like receptor G1)
- LEFTY1 (left-right determination factor 1)
- MCOLN3 (mucolipin TRP cation channel 3)
- MDM4 (MDM4 regulator of p53)
- MED9 (mediator complex subunit 9)
- MMP2 (matrix metallopeptidase 2)
- MRPL46 (mitochondrial ribosomal protein L46)
- MRPS18C (mitochondrial ribosomal protein S18C)
- MTA2 (metastasis associated 1 family member 2)
- MUC3A (mucin 3A, cell surface associated)
- NOL10 (nucleolar protein 10)
- NOL12 (nucleolar protein 12)
- NPR3 (natriuretic peptide receptor 3)
- ODAD2 (outer dynein arm docking complex subunit 2)
- ODF2 (outer dense fiber of sperm tails 2)
- OLFML2B (olfactomedin like 2B)
- OR2F1 (olfactory receptor family 2 subfamily F member 1)
- ORC1 (origin recognition complex subunit 1)
- P3H2 (prolyl 3-hydroxylase 2)
- PADI1 (peptidyl arginine deiminase 1)
- PADI2 (peptidyl arginine deiminase 2)
- PCYT2 (phosphate cytidylyltransferase 2, ethanolamine)
- PER3 (period circadian regulator 3)
- PHC1 (polyhomeotic homolog 1)
- PLA1A (phospholipase A1 member A)
- POU3F2 (POU class 3 homeobox 2)
- RAB3IL1 (RAB3A interacting protein like 1)
- RPRM (reprimo, TP53 dependent G2 arrest mediator homolog)
- RRP9 (ribosomal RNA processing 9, U3 small nucleolar RNA binding protein)
- RRS1 (regulator of ribosome synthesis 1)
- SCG2 (secretogranin II)
- SH2D2A (SH2 domain containing 2A)
- SHPK (sedoheptulokinase)
- SLC25A15 (solute carrier family 25 member 15)
- SLC25A22 (solute carrier family 25 member 22)
- SLC34A2 (solute carrier family 34 member 2)
- SLC36A1 (solute carrier family 36 member 1)
- SLC5A5 (solute carrier family 5 member 5)
- SLC66A1 (solute carrier family 66 member 1)
- SNHG3 (small nucleolar RNA host gene 3)
- SOSTDC1 (sclerostin domain containing 1)
- TANC2 (tetratricopeptide repeat, ankyrin repeat and coiled-coil containing 2)
- TCEAL2 (transcription elongation factor A like 2)
- TIPIN (TIMELESS interacting protein)
- TLR2 (toll like receptor 2)
- TRAF2 (TNF receptor associated factor 2)
- TRIM26 (tripartite motif containing 26)
- WDR4 (WDR4 tRNA N7-guanosine methyltransferase non-catalytic subunit)
- WT1 (WT1 transcription factor)
- XRCC3 (X-ray repair cross complementing 3)
- YOD1 (YOD1 deubiquitinase)
- ZNF155 (zinc finger protein 155)
- ZNF219 (zinc finger protein 219)
- ZNF234 (zinc finger protein 234)
- ZNF276 (zinc finger protein 276)
- ZNF280B (zinc finger protein 280B)
